Gene set: seneciphylline-4238
Species: Homo sapiens
Database: Harmonizome dataset CMAP Signatures of Differentially Expressed Genes for Small Molecules
Set type: small molecule perturbation
Association: gene-small molecule associations by differential expression of gene following small molecule perturbation
Measurement: gene expression by microarray

Increased expression (98):
ANGEL2, RAPGEF2, NTRK3, PKP4, FPR2, CD248, COMT, CHODL, ZNF225, CTNS, RIMS2, MAPK11, CSDC2, KCNE1, NPTX1, ATP2C2, SLC2A1, FLJ11710, DYNC1LI2, PLCL2, PPARD, TGM4, ENC1, KLF4, DRD2,
PIK3R4, DGKE, ADAMTS12, SBNO1, NEK9, RARA, PLA2G7, TCP11L1, SMARCA2, LOC100287387, MST1, CNNM4, PPFIBP2, SETD1A, ACAN, ING2, NFASC, GAL, SUGP1, ZNF79, PTK2B, NPY6RP, COL14A1, ASPN, PLEKHF1,
CEACAM4, RARB, SPPL2B, FILIP1L, OSBPL10, SKP2, DCAF1, DNAJB12, BTF3P11, EPX, MFHAS1, TBXA2R, ATP6V0A1, RGS4, HGD, SEMA3D, SAFB, MFAP3L, LLGL1, BTBD18, HRG, CAMSAP1, KANSL1L, RND1, GJA4,
GAL3ST4, CTDSPL, TFPI, SWAP70, VPS53, GZMK, NXPH3, PITX2, VNN2, TACSTD2, H4C3, PHLPP2, MMP11, EIF3F, RGS5, ITGA2B, INHBC, ETV6, PPP4R4, KCNIP1, FUT6, ATP6V0A4, ACSBG1

Decreased expression (99):
CLDN1 IL36RN MXRA8 HAMP PLEKHG6 STAB2 CDHR2 LIME1 MYL9 RGP1 REM1 SBNO2 GTF3C5 PKD1L1-AS1 WNT1 SCD5 PRR7 NT5DC3 PALM SLC5A2 SDC3 KLF13 ALOX12 ELP6 PRR15L
LYL1 MBL1P GABRP TAB1 ADAM2 COMP OR10H1 PODNL1 ZFHX3 PLBD1 ENTPD5 ARHGAP24 ABCC2 KCNN1 OSBP2 PDE6C HESX1 TEAD3 TBKBP1 PRB3 KLHL28 PPP2R3B CCL2 LAX1 RGCC
TFAP4 RAPSN BFSP1 FRMPD1 CASP5 CAPN15 KDM5C MYO15A LRP3 FURIN DGCR5 H2BC15 BTF3P12 APOC4 SMR3A FKBP5 TRPV6 PRR4 WDR25 PRM2 GRM4 PRICKLE3 CNKSR1 EYA3 PLEKHO1
TBC1D22B TIGD6 GABRA2 SOX12 CXCR2 CNGB3 FLT4 SSBP3 RAPGEFL1 S100A3 LTC4S GUCY1B2 TESPA1 DOK5 DGCR11 TLN1 SLC16A6 GNA14 LPAR4 CA9 CCDC198 PEX26 HPR H1-0
